# Perturb_9881_KD_ARID3a_SRP199224

Organism: Homo sapiens
Source: Harmonizome dataset PerturbAtlas Signatures of Differentially Expressed Genes for Gene Perturbations
Set type: gene perturbation
Association: gene-gene perturbation associations by differential expression of gene A following perturbation of gene B
Measurement: gene expression by RNA-seq

KD perturbation targeting ARID3a in K562 cell line (Study accession: SRP199224) (PerturbAtlas)

Decreased expression (1):
- PARP2 (poly(ADP-ribose) polymerase 2)
